Organism: Homo sapiens
Source: Harmonizome dataset LINCS L1000 CMAP Signatures of Differentially Expressed Genes for Small Molecules
Set type: small molecule perturbation
Association: gene-small molecule associations by differential expression of gene following small molecule perturbation
Measurement: gene expression by L1000 assay

Increased expression (114):
1060P11.3, ABCA1, ADAM28, ADM, AK4, ALDOA, AREG, ARHGEF2, ASNS, ATF3, ATF4, ATP2B1, BACH1, BHLHE40, BNIP3L, BTG1, BTG2, BTG3, CARS1, CBS, CDKN1A, CEBPG, CFLAR, CHAC1, CHIC2,
CLIC4, CSNK1A1, CSRP2, DDIT3, DDIT4, DSE, DUSP1, DUSP5, DUSP6, EGR1, EGR3, EZR, F2RL1, FHL2, FOSB, FOSL1, FOSL2, FOXO3, GADD45A, GADD45B, GARS1, GSTM3, GTPBP2, H1-0, HBEGF,
HK2, HSPA13, IER2, IER3, IFRD1, IL1A, INPP1, JUN, JUNB, JUND, KDM6B, KLF4, KLF6, KLF9, LARP6, MAFF, MAP1B, MAP1LC3B, MARS1, MCL1, MIR22HG, MTHFD2, NDRG1, NFIL3, NIBAN1,
NR4A1, NR4A2, PCK2, PELI1, PER1, PFKFB3, PHGDH, PHLDA1, PLOD2, PMAIP1, PPARD, PRNP, RCAN1, RIOK3, RNMT, RPL37A, SARS1, SERTAD2, SHMT2, SLC1A4, SLC7A11, SMAD3, STC2, TAX1BP1, THBS1,
TIMP3, TNFAIP3, TPD52L1, TRIB3, TSC22D3, TUFT1, TXNIP, UAP1, UBE2H, UPP1, VEGFA, XBP1, YARS1, ZFP36

Decreased expression (40):
AQP3, ATF5, B3GNT1, BMP4, C3, CCNA2, CCNB2, CCNF, CEACAM5, CEACAM6, CSRP1, DLGAP5, ERBB2, FABP5, FEN1, HMG20B, HMGB3, HOXA10, HSPA8, IL32, KIF20A, LMNB1, MACF1, MKI67, MRPS2,
MVP, PLK1, PON2, PSMB8, RCC1, RPS6KA1, RRS1, S100A8, SORL1, SPR, ST6GAL1, TGM2, TRIM14, TRIM28, UBE2C

Set: BRD-K44432556_-666_HT29_6.0_h_10.0_um
